Set: HD-specific Set Of Genes (Cluster 2) PMID28499347
Species: Homo sapiens
Database: Enrichr library HDSigDB Human 2021
Study: PMID:28499347
Set type: gene signatures collected for Huntington's disease research
Resource: https://www.hdinhd.org/

Genes (808):
ELOF1, AQP5, NECAB2, EPB41L4A, PHRF1, NT5DC2, ACTRT3, APOBEC2, SYP, MEST, DGKH, P4HA1, FOSL2, GJA4, CTRL, OLFM1, ACAT1, TGFB1, DTNBP1, FHL3, ARHGEF3, ANO10, RGL2, CLIC1, CCDC14,
RET, CSPP1, KLF1, SYNGR3, SIK1, LMBR1, SAMD4A, ALAS1, CBLL2, ARNT2, PRPH, TM4SF1, TSC22D3, ACY1, PIANP, ADAMTSL2, SLC16A10, GALNT10, AAAS, PIM1, TENM4, CERK, TGM3, RESP18, NNAT,
SLC4A8, SDC4, LGALS3, PGF, RNF19B, PCNX1, HAND2, LYL1, KCNK3, IFNAR1, SPP2, CA12, MGAT1, PARVA, GIPR, EGLN3, KLF10, MED18, EHD3, KRT8, ORM1, RHOB, PNOC, CCL11, HOXC8,
MAGED2, ATP1A1, RFFL, DCLK1, PLCB4, KIF26B, FUT7, HMG20B, TESC, LPL, NUDT4, VAV2, TEKT2, SYPL2, NMNAT2, MMEL1, TEAD1, DNMT3B, OR52E6, RAI1, STK32C, RFC2, DNAI2, IER3, CALHM4,
NUP42, CYB561D1, ARHGDIG, CCK, NOTUM, VAMP1, GPR42, CHAF1B, GALE, METRNL, NR1D1, TRPV2, NLGN2, TMEM132E, PFKL, CCL13, RBMX2, SPA17, CYTH3, ERO1A, IER2, ABRACL, TK1, DBH, APOBEC3B,
CHGB, DRC12, HEMK1, DGAT2, TNFRSF9, CORO1A, SLC39A1, SULT2B1, JAK3, SHD, REEP4, ATG7, PCGF5, TMEM51, ZNF324B, FEV, TLE3, RANBP6, GATA2, GMPPA, CDK8, ENAH, ELOVL3, EMILIN1, FYB1,
CILP, RAB40A, ISYNA1, AMOT, HEXIM2, SLC51B, KRT18, FOXD1, TMEM255B, TPBGL, ITPK1, DDIT4, MPST, CCND1, CDKAL1, PMEL, CCDC184, SGPP2, CREM, CCSAP, DESI1, THRA, H2AC4, DLK1, SIPA1L2,
PPP1R3B, ITPR3, RSPH1, GPR139, ASL, TSPAN1, AP4M1, KDELR3, VPS37B, BTG2, CCL7, IL6, MACO1, CTLA4, TAGLN3, DLGAP3, ACP5, RCAN1, EPHA8, TLX2, ADM, DYRK3, CBX2, APOBEC3H, OR52E8,
MTA1, CD24, AGTR2, ZNF496, ASB9, TSPEAR, FKBP2, PPP1R13B, LRCOL1, LGALS1, ORM2, STXBP1, KCTD6, CAMK2N1, FAM163A, SLC4A11, CD9, SQLE, PLCH2, PPFIA2, RFC3, RAD23A, C2CD4B, PLOD1, IFT27,
CHI3L1, ZAR1, MFSD12, GOLGA7B, VPS33A, ID1, FBXW12, STC2, RSPO1, NFYB, S100A14, SHISA4, JUND, COA3, SLC16A3, PHC2, SLCO4A1, AKT3, NASP, GADD45B, CRAT, LAMA3, LRRC46, REEP5, COX4I2,
OTUD7A, RIPPLY3, HOXB4, CHAF1A, SNCB, GNAQ, DDX39A, GLOD5, NGFR, FGF11, MFSD2A, DDC, POMT1, CD47, NINJ1, MAFF, MAGIX, S100A4, APOBEC3G, GCH1, OSBPL3, A4GALT, MDGA1, ASIC4, RAB27A,
NXPH4, IL20RA, CREB3L2, TMEM217B, SACK1D, ZNF324, SPEM1, SERINC2, SREBF1, SPRED2, KYAT1, CFAP300, EPAS1, GUCY2D, PRPF38B, KLHDC10, FOS, ING1, NKD1, SMPDL3B, AGFG2, NEIL3, CENPL, HIPK4, RHPN1,
IL4R, PATZ1, TMEM138, DOC2B, P2RY12, UCK2, SHF, OSBPL10, RPH3AL, GALNT9, ALDOC, APBA2, CLMN, SLC29A4, CHRNA5, RAB40AL, RGS4, OSCAR, PPFIBP2, BMP7, U2AF1, GJB5, RRAS2, PLXDC1, TTC9B,
SCN3B, FETUB, CDCA7, ARFIP2, CKB, NUF2, CCDC22, GLUL, BECN1, IKBKB, SCX, MYCN, CDC6, RNF185, SLC22A9, TPSB2, CSRNP1, SCTR, RHEBL1, RAB13, TPSAB1, GPR22, ALOX15, S100A1, ZNF593,
DKK3, CXXC1, RPRML, EGLN1, CSRP1, MIS18A, CACNB3, LINGO1, AMPD3, SHC1, THY1, SSBP4, THOC6, RARA, L1CAM, KIF3A, TTC12, FAM222A, FANCE, FAT2, KLHL2, SBF2, IGBP1, CBLN1, IER5L,
HID1, WWC1, DEFB118, USP39, BCAR3, MCAM, ZC2HC1A, PRSS41, HMOX1, APOOL, ZSWIM5, BBS10, PACSIN3, PIAS2, CDK6, SYTL4, PELO, PLXND1, ASPHD1, POLD1, LCN2, GPATCH11, ABHD11, ETV4, APOC4,
PARM1, LITAF, MAPK6, TMEM121, TH, RNF34, PMVK, PDZRN3, IRF1, UTP15, MMP19, SYT17, WNT5A, CFAP53, EML5, PBXIP1, DUSP5, HNRNPDL, GRIN2C, IGBP1C, H1-3, P2RY6, CADM1, KCNC4, SPDL1,
ZFAND6, TRIM21, RGS9, ID3, SGTB, PI16, PKDCC, RHOC, PIRT, PRRC1, NR4A1, GALNT3, PHOX2A, PRICKLE3, SLC2A1, RASSF7, WWOX, DHX34, HM13, MAD1L1, GALNT16, NPBWR1, SLC25A29, EMP3, ASCL1,
KPNB1, IRS2, DUSP4, TAGLN2, SOCS2, G0S2, ORC6, ASPHD2, CEBPB, RGS7, SPR, ATP4A, LDLRAP1, ABHD2, VPS45, ANKH, PDE4B, POP7, ANKRD39, ATP8B3, FAHD1, PIGW, CEP41, TMEM119, UMPS,
DIXDC1, GRK5, PRKCB, TDRKH, NOXA1, ATP6V1B2, ABAT, POLB, CBLL1, RAB3C, RTN4IP1, MVB12A, SLC2A5, MMP2, PCBP3, RNF217, CHRNA3, KIF26A, DEGS1, BHLHE40, SHKBP1, SMARCAL1, CDC42EP2, REXO1, SYNGR2,
UBE2L6, RHEB, TMEM217, BDH1, DDT, PDE3A, BOK, EMD, TUFM, FASN, RASSF1, TMEM74, PTPRR, PARP3, GCHFR, CNTROB, MBD1, ADD3, HK2, TMEM147, ARL6IP1, KLC3, LRRC3, TJP3, NECTIN2,
PDP1, RASD1, GSE1, A3GALT2, SOCS3, CTRC, TMEM178A, FAM171A1, ABCG1, HOXC4, PTBP3, S100A6, SNAP25, CDC14C, SLC18A1, BMP2, UBIAD1, SULF2, ELK3, ACADS, SLC26A4, CAMKMT, APOE, P4HA2, TNPO1,
STARD4, RCC2, KNSTRN, ALOXE3, HMX1, PLK2, PCDHA5, FAM20C, CHEK2, TRAPPC9, PNRC1, MAP3K6, NRF1, TRIM47, SOX12, KCNG2, ST8SIA1, CENATAC, BBLN, TLE2, SRRD, NFKBIA, GALNT6, LYPD2, LPCAT2,
ADGRE5, COQ10B, VEGFA, GJD2, MAGEH1, H2AC8, CENPN, SLC25A1, ITGA1, RASD2, SKAP1, ISCA1, NSG2, GALNT14, IVD, ABCA7, PASK, SRD5A1, GALK1, PSIP1, VASN, RRH, PRCP, SLC25A38, SERPINE1,
CSRP2, BCDIN3D, SEZ6, DYSF, SH3GL3, HOXC5, PFKP, PPP2R5C, CELF3, H2BC11, PIH1D1, PRKCA, CACNB1, SERGEF, POR, ABHD5, MEI1, FAM162A, PTPN18, WDR54, FBXO45, SH2D5, OTOR, SLC22A10, MTFP1,
GPKOW, SLC31A1, NREP, SLC37A1, NANS, SCG2, APOC2, ACTN1, PPP1R14C, SLBP, CYB561, SLC10A4, PIP5KL1, SH2D3C, EPB41L5, PGM2, CERS4, SLAMF9, AKAP11, PWWP2B, PC, CXXC5, SGSM2, BCL2L1, EGFR,
ELAVL4, DKK4, KCTD14, ASS1, TLN2, TRMT10A, SIGIRR, C2CD4A, SEPTIN5, SLIT3, IRF2BPL, SEZ6L, IL17RE, ADORA2A, MAD2L1BP, HAND1, SMPX, FURIN, CYP20A1, S100A3, MAN1A2, TMEM64, DHCR7, NSG1, FEM1B,
AP3S1, RMI2, GRINA, DDTL, SEC61B, TDRD5, TMT1A, SLC22A25, CLPB, CDK5RAP3, ETV5, PLEKHB1, FITM2, DUSP1, P2RX3, MPP3, TP53I11, MCM3, KCTD16, HES5, APBB3, PCDH1, TSPAN18, TRIM36, TMEM158,
PRKAG2, FAH, H1-0, SMARCD2, RBMS3, DISP2, TUB, HOMER2, DALRD3, TM4SF4, MMD, ARL4D, ROM1, CDC25B, KRT76, PNLDC1, CDC45, GABRB3, LY6D, KIAA1755, BLCAP, METRN, HMGCR, ZFPM1, BRINP2,
HEATR5A, FFAR3, CUEDC1, PLK3, DCXR, AURKB, OTUB2, SDK2, CHRNB4, NTAQ1, CLK2, ZMYND8, NAB2, MCM5, BAMBI, CCL8, SEMA4C, KRT4, RAB40B, ARHGEF28, WDR55, CD3G, SGSM3, MCM6, SCUBE1,
BCL2L11, PDE9A, YWHAH, HES1, CCNY, SMTN, CHST1, FADS2, ADORA1, STAC, RAB33A, C1QL1, RBP4, CDC14B, PRR7, RFLNB, PFN3, ADGRE2, MARCHF4, GOLT1B, IGSF9, IRF9, SUOX, QRSL1, POMGNT2,
CDO1, SHISAL1, TMEM89, JUNB, FIGNL1, CDK18, ANKRD37, APOBEC3F, NXPH3, DOK4, TBX4, CLDN5, APOBEC3D, SLC25A2, COPZ2, ATCAY, CXCL14, SLC35D3, ASIC1, PPP2R5A, HSD17B7, PLCD3, TSPAN2, KCNN3, SNAPC1,
UPP1, NR4A2, LEO1, FEZ1, MAB21L1, PRPF40B, IWS1, ULK1
